# NU 7026

Organism: Homo sapiens
Source: Enrichr library Proteomics Drug Atlas 2023
Set type: proteins whose abundance changes after treatment with a compound
Resource: https://www.nature.com/articles/s41587-022-01539-0

Up-regulated or higher (148):
AASS ABHD15 ABLIM2 ACTN3 AGPAT4 ALDH3B1 ALKBH7 ALS2CL ANKRD12 AP5Z1 ARL6IP6 ASF1B ATG13 ATXN1 BCAM BCL6 BRIP1 CACHD1 CALCOCO1 CCAR2 CCDC14 CCDC158 CDC25B CDC42EP2 CENPO
CEP295 CEP57 CEP68 CEP78 CETN3 CFAP410 CHST7 CLK4 COX16 CRPPA CSNK1G2 CST6 DALRD3 DCLRE1C DENND4A DEPDC1 DHFR DHRS1 DHRS2 DISP2 DKK1 DOLK DUOX1 E2F7 E4F1
ELFN1 EPG5 EPS8 FAM171B FAT4 FBXO17 FBXO46 FGFBP1 FOXM1 H3-3A HPS4 ING5 ISYNA1 KIAA0753 MAD2L2 MANEAL MCM9 MID2 MIS18BP1 MLXIPL MT2A MUTYH MYO9A MYPOP NEIL3
NLRX1 NR1D2 NR1H2 NR2C1 NRBP2 NRM ODC1 OGDHL OTUD5 PCMTD1 PDCD4 PDE7A PDGFC PLCB1 PLEKHJ1 PLSCR1 PTTG1 PXMP4 RAB36 RAD51B RAP1B RARA RCBTB1 RCCD1 RCE1
RNF167 RXRA SAXO6 SBSN SEMA3A SEMA6B SETD6 SGCE SLC30A3 SLC41A1 SLC49A4 SMIM19 SRD5A3 SRR ST13 SUMF1 TBX3 TCEAL4 TFPI TIGD5 TK2 TM7SF3 TMCC3 TMCO6 TMEM184C
TNFRSF21 TNS2 TREX1 TTC3 TULP3 UBE3B WASF3 WTIP ZBED6 ZBTB41 ZC3H10 ZC3H6 ZDHHC2 ZDHHC3 ZMAT5 ZNF124 ZNF14 ZNF302 ZNF594 ZNF608 ZNF740 ZNF839 ZNF92

Down-regulated or lower (145):
- ABCB4 (ATP binding cassette subfamily B member 4)
- ABCB8 (ATP binding cassette subfamily B member 8)
- ACVR1 (activin A receptor type 1)
- ADIRF (adipogenesis regulatory factor)
- ALG13 (ALG13 UDP-N-acetylglucosaminyltransferase subunit)
- AREG (amphiregulin)
- ARHGEF28 (Rho guanine nucleotide exchange factor 28)
- ARL15 (ARF like GTPase 15)
- ASNS (asparagine synthetase (glutamine-hydrolyzing))
- ATF7 (activating transcription factor 7)
- B4GALNT1 (beta-1,4-N-acetyl-galactosaminyltransferase 1)
- BBS1 (Bardet-Biedl syndrome 1)
- BCL9 (BCL9 transcription coactivator)
- BORCS7 (BLOC-1 related complex subunit 7)
- CALB2 (calbindin 2)
- CBR1 (carbonyl reductase 1)
- CCDC102A (coiled-coil domain containing 102A)
- CCDC82 (coiled-coil domain containing 82)
- CCDC9B (coiled-coil domain containing 9B)
- CDKN1C (cyclin dependent kinase inhibitor 1C)
- CEBPB (CCAAT enhancer binding protein beta)
- CELSR3 (cadherin EGF LAG seven-pass G-type receptor 3)
- CEP85L (centrosomal protein 85L)
- CERS5 (ceramide synthase 5)
- CHAC2 (ChaC glutathione specific gamma-glutamylcyclotransferase 2)
- CHP1 (calcineurin like EF-hand protein 1)
- CMC1 (C-X9-C motif containing 1)
- CNTN1 (contactin 1)
- CPN1 (carboxypeptidase N subunit 1)
- CREG1 (cellular repressor of E1A stimulated genes 1)
- CTSL (cathepsin L)
- DCBLD1 (discoidin, CUB and LCCL domain containing 1)
- DDIT4 (DNA damage inducible transcript 4)
- DDX4 (DEAD-box helicase 4)
- FAM13A (family with sequence similarity 13 member A)
- FAM53C (family with sequence similarity 53 member C)
- FGD6 (FYVE, RhoGEF and PH domain containing 6)
- FGF2 (fibroblast growth factor 2)
- FN1 (fibronectin 1)
- FRMD6 (FERM domain containing 6)
- FTH1 (ferritin heavy chain 1)
- GEMIN6 (gem nuclear organelle associated protein 6)
- GLI4 (GLI family zinc finger 4)
- GPD1 (glycerol-3-phosphate dehydrogenase 1)
- GRHL1 (grainyhead like transcription factor 1)
- HHEX (hematopoietically expressed homeobox)
- HIPK1 (homeodomain interacting protein kinase 1)
- HMCN1 (hemicentin 1)
- HSBP1 (heat shock factor binding protein 1)
- HSPA1L (heat shock protein family A (Hsp70) member 1 like)
- HSPA5 (heat shock protein family A (Hsp70) member 5)
- IER3IP1 (immediate early response 3 interacting protein 1)
- IFI30 (IFI30 lysosomal thiol reductase)
- IFIH1 (interferon induced with helicase C domain 1)
- IFRD1 (interferon related developmental regulator 1)
- IFT70B (intraflagellar transport 70B)
- IGFBP6 (insulin like growth factor binding protein 6)
- IGFN1 (immunoglobulin like and fibronectin type III domain containing 1)
- JAK1 (Janus kinase 1)
- JAK2 (Janus kinase 2)
- KIF1B (kinesin family member 1B)
- KLK6 (kallikrein related peptidase 6)
- KMT2B (lysine methyltransferase 2B)
- LAMC2 (laminin subunit gamma 2)
- LCORL (ligand dependent nuclear receptor corepressor like)
- MAGEA12 (MAGE family member A12)
- MCFD2 (multiple coagulation factor deficiency 2, ER cargo receptor complex subunit)
- MDK (midkine)
- MIEN1 (migration and invasion enhancer 1)
- MPHOSPH9 (M-phase phosphoprotein 9)
- MYH15 (myosin heavy chain 15)
- MYH4 (myosin heavy chain 4)
- MYO15A (myosin XVA)
- NAP1L1 (nucleosome assembly protein 1 like 1)
- NAT9 (N-acetyltransferase 9)
- NCKAP5L (NCK associated protein 5 like)
- NDFIP2 (Nedd4 family interacting protein 2)
- NEU1 (neuraminidase 1)
- OSTM1 (osteoclastogenesis associated transmembrane protein 1)
- PCBD1 (pterin-4 alpha-carbinolamine dehydratase 1)
- PCNX1 (pecanex 1)
- PDZD11 (PDZ domain containing 11)
- PFDN1 (prefoldin subunit 1)
- PFDN6 (prefoldin subunit 6)
- PFKFB4 (6-phosphofructo-2-kinase/fructose-2,6-biphosphatase 4)
- PLA2G4A (phospholipase A2 group IVA)
- POLE4 (DNA polymerase epsilon 4, accessory subunit)
- PRF1 (perforin 1)
- PRKAA2 (protein kinase AMP-activated catalytic subunit alpha 2)
- PRKCH (protein kinase C eta)
- PRSS8 (serine protease 8)
- RAC2 (Rac family small GTPase 2)
- RND3 (Rho family GTPase 3)
- RNF130 (ring finger protein 130)
- RNF17 (ring finger protein 17)
- RNF181 (ring finger protein 181)
- S100A14 (S100 calcium binding protein A14)
- SARAF (store-operated calcium entry associated regulatory factor)
- SEC14L1 (SEC14 like lipid binding 1)
- SEMA4B (semaphorin 4B)
- SESN2 (sestrin 2)
- SEZ6L2 (seizure related 6 homolog like 2)
- SLC25A21 (solute carrier family 25 member 21)
- SLC2A3 (solute carrier family 2 member 3)
- SLC35A5 (solute carrier family 35 member A5)
- SMO (smoothened, frizzled class receptor)
- SOCS2 (suppressor of cytokine signaling 2)
- SPCS1 (signal peptidase complex subunit 1)
- SPINT2 (serine peptidase inhibitor, Kunitz type 2)
- SPTA1 (spectrin alpha, erythrocytic 1)
- SYDE2 (synapse defective Rho GTPase homolog 2)
- SYNE3 (spectrin repeat containing nuclear envelope family member 3)
- SYTL2 (synaptotagmin like 2)
- TANC2 (tetratricopeptide repeat, ankyrin repeat and coiled-coil containing 2)
- TDG (thymine DNA glycosylase)
- TET2 (tet methylcytosine dioxygenase 2)
- TFR2 (transferrin receptor 2)
- TGDS (TDP-glucose 4,6-dehydratase)
- TJAP1 (tight junction associated protein 1)
- TLE5 (TLE family member 5, transcriptional modulator)
- TMEM248 (transmembrane protein 248)
- TMEM41B (transmembrane protein 41B)
- TMSB10 (thymosin beta 10)
- TNFRSF12A (TNF receptor superfamily member 12A)
- TNNC2 (troponin C2, fast skeletal type)
- TOMM5 (translocase of outer mitochondrial membrane 5)
- TPM1 (tropomyosin 1)
- TPM3 (tropomyosin 3)
- TPM4 (tropomyosin 4)
- TRIM29 (tripartite motif containing 29)
- TRIM68 (tripartite motif containing 68)
- TSNARE1 (t-SNARE domain containing 1)
- TTPAL (alpha tocopherol transfer protein like)
- TVP23C (trans-golgi network vesicle protein 23 homolog C)
- UBAP1 (ubiquitin associated protein 1)
- UBE2L6 (ubiquitin conjugating enzyme E2 L6)
- UBQLN2 (ubiquilin 2)
- UQCRH (ubiquinol-cytochrome c reductase hinge protein)
- VCF1 (VCP nuclear cofactor family member 1)
- WHAMM (WASP homolog associated with actin, golgi membranes and microtubules)
- ZBED2 (zinc finger BED-type containing 2)
- ZNF268 (zinc finger protein 268)
- ZNF276 (zinc finger protein 276)
- ZNF655 (zinc finger protein 655)
- ZNF761 (zinc finger protein 761)
